Set: CPC001 HCC515 24H-vorinostat-10.0
Species: Homo sapiens
Database: Enrichr library LINCS L1000 Chem Pert
Set type: genes differentially expressed after treatment with a drug or compound
Resource: https://clue.io/

Up-regulated or higher (134):
ACAA2 ACAT2 ACKR4 ACOX1 ACTG1 AKAP17A AKR1C2 ALDH3A2 ALDH7A1 ANGEL2 ANKRA2 ANXA2P1 AP1S1 AP3D1 APBB2 APLNR APLP1 APMAP APOE ARSD ATP2B1 ATP6V0A2 ATXN2L BABAM2 BAIAP3
BCL6 BCL7C BHMT2 BTF3P11 C1QA CACNA1D CAMK2B CCKBR CCNA1 CCNA2 CCND2 CD44 CD7 CDC14B CDKN2A CDKN2D CHERP CHRNA2 CLDN18 COCH COL1A1 COPS7B COPS8 COPZ2 CRH
CXCL5 CYP11A1 CYP11B1 CYP2E1 DCAF11 DECR2 DHRS12 DNMT3L DPT DRD1 DST EDA EI24 ELK1 EMG1 ENPP1 EPS8L1 ETV2 FAM182B FBXO24 FNDC3B FSHB FZD9 GADD45A GBE1
GHR GOLGA1 GSTM1 GTF2E2 H2AX HLA-DRA HLA-F-AS1 HMOX2 HSPH1 HTR5A IGHM IL16 IL6ST INPP5B IPO13 ITGB4 KATNA1 KCNK10 KIF18B LMO4 LST1 MAP2K2 MEIS3P1 MELK MTMR7
MYNN NBR1 NCR3 NEU2 NOTCH1 NPM1 NPY NRXN2 NSG2 P2RY2 PACSIN3 PAGR1 PLPBP PNP PROS1 PTPN12 PTPRF RAB3GAP2 REX1BD RNH1 SDHAF3 STK10 STUM TAF7L TCP11L1
TEDC2 TMEM230 TRIM2 VCAM1 WWC2 XK ZKSCAN4 ZNF274 ZNF586

Down-regulated or lower (251):
DDX43 BLOC1S1 EGFR CYP2D6 B3GALT1 CLASP1 FLOT1 EPRS1 GNAS LINC00574 EHMT1 ARHGEF10 SGF29 ARHGAP35 GTF2A1 MROH9 RPL18 CRYZ TUBB6 ARMC8 BAD CD47 TFDP1 CAPZB ASIC2
TAFAZZIN KRT8P12 CAMK2G CAV2 AQP1 ARID4B SLC19A4P TRAM2 CASP10 RPN1 GABRG2 ARHGAP26 CCL5 ARHGDIB ALOX12 ATP6AP2 ARHGEF40 PTPRF ARHGEF6 FCAR AP1M2 NIPSNAP1 PUF60 ERLIN1 EIF4G1
UTP25 CLCNKB BRF2 DCK VPS72 DCAF7 DAXX CDC42EP3 CHD7 CDH18 ALMS1 CDC16 OXCT1 ATP6V1D TRMT5 CALM1 C2CD2 AKTIP ANKRD2 SSTR3 ATP6V0A4 BICD2 PLSCR4 DNAJC4 STAT5B
ADGRA2 ENOPH1 AKAP9 ATP2A3 DNAH9 ZC2HC1C UBE2L6 CDHR1 ACTB PCM1 RBM48 ADGRE3 COL5A1 TGM1 GPX7 PCLAF SKIC2 CDHR5 ACTR5 FERMT2 ANK1 CDV3 GTPBP4 ACOT13 APPBP2
HILPDA SH3BP5 ADCY1 CNOT7 WASF3 ARL1 CD207 PTPRC HNF4A G6PC2 HNRNPC JMJD6 ANKRD27 LDB3 PLXNA1 FRAT1 NENF CISD1 TIMM17B ARL3 AP2S1 FOLH1 ANKRD36BP2 DCAKD CLDN9
FGFR2 CAP2 PRDX6 C1orf159 SLC22A1 NUDT7 COL16A1 CLN3 RECK ASGR1 RRN3 DLX4 FUBP1 COA1 FAM13A GATA3 GUCA2B FRAT2 TCERG1 ALX3 GPR161 KNG1 SHB CDKL5 DDOST
FOXI1 DNAJC6 CIRBP BTN3A1 ASNS H2BC5 GABRA5 BRAP IKBKE CTRL ANXA5 CLOCK LAGE3 PSME2 CNOT4 CASKIN2 CRB1 XBP1 DEGS1 HROB GNL3L GPD2 OPLAH CCL18 GUCY1A2
SPTAN1 ARSB SIKE1 CAPN1 KDELR2 LSR FXYD3 GLRX AKR1C1 FKBP1A MVB12B GORASP2 GK BIN1 ATP8B4 IARS2 SLC3A2 ADD3 ATRX DBN1 MYBL2 ASGR2 GHITM IL1B ASB1
FGF18 HAMP GFI1B RAB21 PLSCR2 C7 CD84 GPATCH3 RFX5 GPAA1 AMH DCAF8 AMD1 EED ELMO1 H2AC8 ADAM5 CDKN1C FZD2 CASP3 TRAPPC6A GSTA1 BCL2L10 F3 NRG1
APOC4 DUSP4 CES3 COL4A6 BCR SMNDC1 ADAMTS9 CYB561D2 ATP5MJ ITGB5 COL11A1 PHKB CALU APAF1 DSCC1 EPB41L1 ANKRD12 LINC01565 ASMT CHRNA4 GMIP GPR25 COL10A1 GPLD1 CD6
AKT3
